GSE213588 8 V 7 TRAMETINIB HUMAN
Homo sapiens, Enrichr library RummaGEO DrugPerturbations 2025

Study: GSE213588
Set type: genes differentially expressed after treatment with a drug or compound
Resource: https://rummageo.com/

Up-regulated or higher (1184):
AAMDC, ABCA2, ABCB5, ABCC2, ABCD1, ABHD14B, ABHD4, ABHD6, ABLIM1, ABLIM3, ABR, ACAA2, ACACB, ACAD10, ACADS, ACADSB, ACBD3, ACO2, ACSF2, ACSS2, ACTG2, ACTN2, ACTR1A, ACY1, ADAM11,
ADAM19, ADAMTS14, ADAMTS2, ADAMTSL5, ADAP1, ADCY2, ADCY6, ADD1, ADGRG1, ADHFE1, ADI1, ADPRHL1, ADSS1, AFF1, AFG3L2, AGL, AGO4, AGPAT3, AGPAT4, AHCYL1, AHCYL2, AIFM1, AIFM3, AIG1, AK1,
AKAP6, AKT2, ALDH3B1, ALDH6A1, ALKBH7, ALOX5AP, AMDHD2, AMOTL2, ANGPTL2, ANK2, ANK3, ANKFN1, ANKRD13A, ANKRD30B, ANKRD9, ANO10, ANO8, ANTXR1, ANTXR2, ANXA2, ANXA4, ANXA5, ANXA6, AP2A2, AP2B1,
APH1B, APOL2, ARAP1, ARF5, ARHGAP21, ARHGAP23, ARHGAP31, ARHGAP4, ARHGAP8, ARHGEF10L, ARHGEF17, ARID1B, ARID5B, ARL6IP5, ARL8A, ARMCX1, ARMCX3, ARMH4, ARPC1B, ARSI, ASAH1, ASL, ASPA, ATF3, ATG2A,
ATOSA, ATOSB, ATP10A, ATP10D, ATP1A3, ATP1B1, ATP2B4, ATP5F1A, ATP5F1B, ATP5MC3, ATP5PD, ATP5PF, ATP5PO, ATP6AP1, ATP6V0A1, ATP6V0B, ATP6V0C, ATP6V0D1, ATP6V0E1, ATP6V1B2, ATP6V1D, ATP6V1F, ATP6V1G1, ATP8A1, ATP8B2,
B3GALT4, BABAM2, BACE1, BACE2, BAIAP2, BANP, BBC3, BCAN, BCAS1, BCAS3, BCL2L13, BDH2, BEST1, BHLHE41, BLCAP, BLOC1S2, BLVRA, BLVRB, BMF, BMP1, BMP2K, BMPR2, BOK, BPGM, BPHL,
BRSK1, BSDC1, BSG, BTBD9, C18orf32, C19orf12, C1orf198, C3orf18, CA14, CABLES1, CACFD1, CALCOCO1, CAMKK2, CAPN1, CAPN2, CBFA2T2, CCDC149, CCDC171, CCDC24, CCDC3, CCDC92, CCN5, CCNDBP1, CD68, CD79B,
CD99L2, CDC42EP4, CDH15, CDIPT, CDK18, CDK2AP2, CDS2, CELF2, CEND1, CERS1, CERS4, CERT1, CFAP61, CFAP65, CHCHD10, CHD3, CHMP4B, CHORDC1, CHST11, CHST12, CHST3, CIC, CIITA, CIRSR, CISD1,
CITED1, CKB, CLCN7, CLCNKA, CLEC16A, CLIC4, CLIP1, CLSTN2, CLTCL1, CNDP2, CNOT12, CNPPD1, COL11A2, COL9A3, COMMD3, COMT, COMTD1, COPE, COQ9, CORO1B, CORO1C, COX4I1, COX5A, COX5B, COX6A1,
COX6B1, COX7C, COXFA4, CPLX1, CPQ, CPSF4, CPT1A, CRACD, CRAT, CRELD1, CRISPLD2, CRMP1, CRTC1, CRYAB, CS, CSRNP2, CSTB, CTIF, CTNS, CTSA, CTSD, CTSF, CTSK, CTSO, CTSZ,
CUBN, CUEDC2, CXXC1, CXXC5, CYB561A3, CYB5D2, CYB5R1, CYLD, CYP27A1, CYP2U1, DACT3, DAGLB, DCAF11, DCT, DCTN1, DCTN2, DDAH2, DDR1, DDX60L, DECR1, DERA, DEXI, DHDDS, DIP2B, DIP2C,
DIPK1A, DIPK1B, DIPK1C, DLG1, DLL3, DMPK, DMXL1, DMXL2, DNAAF9, DNAJA4, DNAJB2, DNAJB5, DNAJC1, DNAJC4, DNAJC6, DNAL4, DNASE1L1, DNER, DNM2, DPP9, DSTYK, DTNA, DUSP15, DUSP16, DUSP22,
DUSP3, DUSP8, DYRK1B, ECH1, ECM1, EDNRB, EEIG1, EFNA1, EHD1, EHD4, EHHADH, EIF4EBP2, ELOF1, EMP3, ENDOD1, ENDOG, ENTHD1, EPAS1, EPHX1, EPS15, EPS8, EPS8L2, ERBB3, ERG28, ERP29,
ESPN, ESRP1, ESRRA, ETF1, ETFDH, ETS1, EVC, EVI5L, EXOC6B, EXOC7, EXTL3, EZR, FADS2, FAHD1, FAM114A1, FAM131A, FAM149B1, FAM167B, FAM177A1, FAM193B, FAM234A, FAM53B, FAM81A, FASTKD1, FBN1,
FBXL7, FBXL8, FBXO2, FBXO44, FBXW5, FCRLA, FDFT1, FEM1B, FGD6, FGFR1, FGFR4, FKBP2, FLII, FLYWCH1, FLYWCH2, FMC1-LUC7L2, FN3K, FNBP1L, FNIP2, FOSL2, FOXK1, FOXN3, FOXO3, FOXP3, FOXQ1,
FRY, FSTL1, FSTL3, FTH1, FTO, FXYD6-FXYD2, FYCO1, GAA, GABARAP, GABARAPL1, GABARAPL2, GABRB3, GADD45B, GALNT10, GALNT3, GAS2L1, GAS6, GATD3, GBA2, GDPD5, GFOD1, GGT7, GID4, GIPR, GLB1,
GLI4, GLMP, GLTP, GLUL, GM2A, GMPR, GNAO1, GNAS, GNPDA1, GOLGA2, GOLT1A, GPAT4, GPC1, GPNMB, GPR143, GPR157, GPR158, GPRC5B, GREB1, GRHPR, GRIK5, GRK3, GRK4, GRN, GSTA4,
GSTK1, GSTM4, GSTP1, GUCD1, GYS1, H2BC21, H3C7, HACD1, HACL2, HADHA, HADHB, HAS2, HBP1, HCFC1R1, HCN2, HDAC11, HDAC5, HDAC6, HEBP2, HECTD3, HECW1, HEG1, HELZ, HERPUD1, HES2,
HES4, HES6, HEXA, HEY2, HGSNAT, HHAT, HIBADH, HLA-A, HLA-E, HLCS, HMGB3, HMGCL, HMGCS1, HNMT, HOMER3, HOXB13, HPGD, HPS5, HS1BP3, HSD17B14, HSPA2, HSPB1, HSPB8, ID2, IDH1,
IDH3A, IFI27, IFI27L2, IFNGR1, IGBP1, IGSF3, IGSF8, IL11RA, IL13RA1, IL1R1, IL6R, ILKAP, INF2, ING4, INKA1, INPPL1, INSYN1, IP6K1, IP6K3, IPO13, IRF9, ISCU, ISOC2, IST1, ITGA5,
ITGB1BP1, ITPKB, JAKMIP2, JARID2, JUN, KANK2, KANSL3, KCNAB1, KCNAB2, KCNJ13, KCTD21, KDM5B, KDM6B, KDSR, KGD4, KIAA0319L, KIAA0930, KIF16B, KIF1A, KIF21A, KIF3C, KIFC3, KIT, KLC4, KLF13,
KLF2, KLF3, KLF4, KLF6, KLF7, KLHL24, KMT2E, KNDC1, KRABD2, KRTAP19-1, L1CAM, LAMTOR2, LAMTOR5, LARGE1, LARP6, LATS2, LCTL, LDHD, LDLRAP1, LGALS3, LGI3, LIMCH1, LIMK2, LIMS2, LMBR1,
LMNA, LMNB2, LMO2, LMO4, LMTK1, LOC102724428, LONP1, LONRF1, LPIN1, LRFN4, LRP10, LRRC15, LRRC32, LRRC39, LRRC75B, LRRTM1, LSAMP, LURAP1, LURAP1L, LXN, LYPLA2, LZTS2, MACROD1, MAD1L1, MAF,
MAFB, MAGED1, MAGED2, MAN1B1, MAN2B1, MAP1B, MAP1LC3A, MAP3K10, MAP3K3, MAP3K6, MAP4, MAP7D2, MAPK3, MARCKS, MARK4, MAST2, MATCAP1, MATN2, MAVS, MBOAT2, MCOLN1, MDGA1, MDH1, MDK, MED15,
MEF2C, MEGF8, MEGF9, MELTF, METRNL, MEX3B, MFGE8, MFN2, MFSD11, MICAL1, MICOS13, MIEF2, MINDY1, MIPEP, MITF, MKNK2, MLANA, MLIP, MLLT3, MLPH, MMP15, MMP2, MMP24OS, MPC1, MPRIP,
MPV17, MPZ, MRAS, MRPL15, MSI2, MSMO1, MSRB2, MTARC2, MTFR1L, MTHFR, MTMR3, MTURN, MUL1, MUSK, MVD, MVP, MXD4, MXI1, MYLK, MYO9B, MYRF, NABP1, NADK, NAGK, NAGLU,
NALCN, NANS, NAPSA, NARS2, NATD1, NCCRP1, NCKAP5L, NCOA2, NCOA4, NCS1, NDRG2, NDUFA6, NDUFA8, NDUFB5, NDUFB9, NDUFS3, NDUFS7, NECAB3, NECTIN2, NEFL, NEK9, NFASC, NFIX, NGFR, NHLRC1,
NHSL3, NIPSNAP2, NIPSNAP3A, NIT1, NNT, NOL3, NOL4L, NPC2, NPLOC4, NPPC, NPRL3, NPTXR, NQO2, NR2C1, NREP, NRIP3, NRSN2, NUCB1, OAF, OCA2, OGDH, OLFML2A, OLFML2B, OPRL1, ORAI3,
OS9, OSBPL1A, OSBPL2, OTUD1, OTUD7A, OTUD7B, P2RX7, PACS2, PADI2, PAQR8, PARP1, PARP3, PBRM1, PBXIP1, PCBP4, PCDH1, PCDH20, PCMTD1, PCSK4, PCSK9, PCYOX1L, PCYT1A, PCYT2, PDCD4, PDCD6IP,
PDE4DIP, PDE6D, PDHA1, PDK2, PDPK1, PDZRN3, PEBP1, PELI2, PEPD, PER3, PERM1, PEX39, PFKFB2, PFKM, PGBD5, PGM2L1, PHACTR1, PHETA1, PHF20L1, PHF7, PHLDB2, PHLPP1, PHPT1, PHYH, PI4KB,
PIK3R3, PINK1, PIR, PITHD1, PITPNM1, PITPNM3, PITRM1, PKIB, PLA2G15, PLAAT3, PLBD2, PLCD1, PLCD4, PLCL1, PLD3, PLEKHB2, PLEKHG3, PLEKHM2, PLEKHM3, PLEKHN1, PLIN3, PLP1, PLPP1, PLSCR3, PLXNA2,
PLXNB1, PLXNC1, PLXND1, PMEL, PMM1, PNKD, PNLIPRP3, PNMA1, PNPLA2, PNPLA6, PNRC1, POLD4, POLR3GL, POMGNT1, POPDC1, POPDC3, POU3F1, PPARA, PPARGC1A, PPFIA1, PPIC, PPM1L, PPP1R11, PPP1R37, PPP1R3F,
PPP2R5A, PPP2R5B, PRADC1, PRAME, PRDM7, PRDX2, PRG2, PRICKLE1, PRKAG2, PRKD2, PRODH, PRUNE2, PSKH1, PSMB10, PTEN, PTK6, PTP4A3, PTPMT1, PTPRH, PTPRM, PTPRS, PTTG1IP, PXMP2, PXMP4, PYGL,
QARS1, QPCTL, QPRT, R3HDM2, RAB11FIP4, RAB1A, RAB27A, RAB32, RAB33A, RAB38, RAB40B, RAB5B, RAB6A, RAB7A, RAB7B, RAB8B, RABAC1, RALGDS, RALY, RAP1GAP, RAPGEF1, RASAL2, RASD2, RBPMS, RBPMS2,
RC3H1, REEP6, RELL2, RENBP, RETREG1, RETREG2, RETSAT, RGS20, RHOB, RHOBTB1, RHOQ, RILPL1, RNASEH1, RNASEK, RNF10, RNF103, RNF115, RNF128, RNF138, RNF14, RNF150, RNF170, RNF24, RNLS, RNPEPL1,
ROBO1, RORB, RPS27L, RPS6KA2, RPS6KC1, RRAGC, RRAGD, RRAS, RSPH3, RSU1, RTF2, RTKN, RTL8A, RTL8C, RTN4R, RUNX1, RUSF1, RXRB, S100A10, SAMD4B, SASH1, SATB1, SCARB1, SCD, SCGB1D1,
SCO2, SCRN1, SCUBE1, SDC4, SDHA, SDHD, SDSL, SEC14L1, SELENBP1, SELENOW, SELPLG, SEMA3A, SEMA3C, SEMA5A, SEMA6A, SEMA6D, SEMA7A, SEPTIN9, SERF2, SERPINB1, SERPINB6, SERPINI1, SERTAD2, SESN3, SETD9,
SFTPA2, SFXN3, SGCD, SGK1, SGTB, SH3BGRL3, SH3BP4, SH3PXD2B, SH3RF2, SH3YL1, SHB, SHISA4, SHKBP1, SIAE, SIPA1L3, SIRPA, SIRT2, SIRT5, SLC12A7, SLC16A10, SLC16A7, SLC19A2, SLC23A1, SLC24A1, SLC25A11,
SLC25A16, SLC25A23, SLC25A3, SLC25A37, SLC25A4, SLC25A48, SLC27A4, SLC29A1, SLC2A6, SLC30A4, SLC31A2, SLC35E2B, SLC37A1, SLC37A2, SLC38A10, SLC38A7, SLC39A11, SLC39A13, SLC39A7, SLC44A2, SLC45A3, SLC49A3, SLC49A4, SLC4A2, SLC66A2,
SLC6A12, SLC6A17, SLC6A6, SLC6A8, SLC7A4, SLC7A5, SLC8B1, SLC9A1, SLC9A9, SLFN5, SMAD6, SMARCD3, SMG7, SMIM14, SMIM3, SMPD1, SMYD3, SNAI2, SNN, SNRPN, SNX21, SOCS6, SOD2, SORBS1, SORBS3,
SOX10, SOX12, SOX4, SPAG9, SPAM1, SPECC1, SPINK1, SPMIP4, SPNS2, SPOCK1, SPRING1, SPSB1, SPTBN1, SPTBN4, SREBF2, SSH3, ST6GALNAC2, ST8SIA6, STARD10, STARD5, STAT2, STAT3, STAT6, STK32A, STK4,
STON1, STX7, STXBP1, SUCLG1, SUPT7L, SYNC, SYNRG, SYT12, TAF4B, TANGO2, TAPBP, TARS3, TAX1BP3, TBC1D17, TBC1D2, TCIRG1, TCTA, TDRD3, TEAD2, TECPR2, TEX2, TEX264, TFAP2A, TFEB, TFF3,
TGFB1, TGFB2, TGFBR2, THBS3, THNSL2, THRA, TIMP2, TINCR, TLE5, TMBIM1, TMCC3, TMCO4, TMEM117, TMEM127, TMEM129, TMEM132A, TMEM132B, TMEM134, TMEM138, TMEM260, TMEM50A, TMEM50B, TMEM51, TMEM59, TMEM63B,
TMEM64, TMEM86A, TNFAIP2, TNS1, TNS2, TOB1, TOLLIP, TOM1, TOM1L2, TP53BP2, TP53I3, TP53INP1, TP53INP2, TPCN2, TPRA1, TPRG1L, TPRN, TRABD2A, TRADD, TRAK1, TRAK2, TRAPPC6A, TRIM2, TRIM63, TRIM69,
TRIO, TRMT9B, TRPM1, TRPM4, TSC22D1, TSC22D3, TSHZ1, TSPAN10, TSPAN15, TSPAN9, TSPO, TTC3, TTLL3, TTYH2, TUBA1A, TUBB2B, TUBB3, TUBB4A, TWF2, TXN2, UBAC1, UBE2H, UBE2R2, UCKL1, ULK1,
UNC13D, UNC45A, UNC93B1, UPP1, UQCC1, UQCRB, UQCRC1, UQCRQ, UROS, USP35, USP4, USP40, USP48, UST, VAT1, VCL, VDAC2, VEPH1, VMA22, VPS26C, VPS28, VPS39, VPS53, VPS9D1, VWA1,
WBP1, WBP1L, WBP2, WDFY1, WDR11, WDR45, WDR47, WDTC1, WSB2, WSCD1, YPEL2, YPEL4, YPEL5, ZBTB24, ZBTB4, ZBTB47, ZC3H6, ZEB2, ZER1, ZFAND2B, ZFAND5, ZFYVE1, ZFYVE16, ZFYVE19, ZFYVE28,
ZKSCAN1, ZMIZ1, ZNF385A, ZNF439, ZNF440, ZNF749, ZNF76, ZNF773, ZNF846

Down-regulated or lower (1847):
AARS2, AATF, ABCB6, ABCE1, ABCF1, ABCG2, ABHD17C, ABHD2, ACD, ACLY, ACOT7, ACSL3, ACTL6A, ACTN1, ACTN4, ACTR3B, ACYP1, ADAM23, ADAMTS1, ADAMTS5, ADAMTS9, ADARB1, ADAT2, ADCY7, ADCY8,
ADGRA3, ADGRE5, ADNP2, ADORA2B, ADPGK, ADSL, ADSS2, AEN, AFAP1, AFMID, AGAP3, AGFG1, AGO2, AHCTF1, AHCY, AHR, AHSA1, AIRIM, AK4, AKNA, AKT1, AKT3, ALDH18A1, ALDH1A3, ALDH1B1,
ALDH9A1, ALG1, ALG3, ALG8, AMMECR1L, AMOTL1, AMPD2, ANAPC1, ANAPC5, ANAPC7, ANGEL1, ANKH, ANKRD28, ANKS1B, ANLN, ANP32A, AP1S3, AP5B1, APBB1, APEH, APEX2, APOBEC3B, APOLD1, ARHGAP11A, ARHGAP12,
ARHGAP18, ARHGAP19, ARHGDIA, ARHGEF11, ARHGEF16, ARHGEF2, ARHGEF26, ARHGEF39, ARID5A, ARMC6, ARPC5L, ASB1, ASCC3, ASDURF, ASF1B, ASPM, ATAD2, ATAD3A, ATAD5, ATF5, ATG9B, ATIC, ATL2, ATM, ATP13A1,
ATP13A2, ATP1A4, ATP1B3, ATP2B1, ATXN2L, AUNIP, AURKA, AURKB, AVL9, B3GALNT2, B4GALNT4, B4GALT1, B4GALT6, BAIAP2L2, BARD1, BAX, BAZ1B, BCCIP, BCHE, BCL2, BCL2L12, BCL7A, BDNF, BHLHE40, BIN3,
BIRC5, BLM, BLTP2, BMP8B, BNC2, BNIP3, BOP1, BRAT1, BRCA1, BRCA2, BRD7, BRI3BP, BRIP1, BRIX1, BRME1, BRMS1L, BRPF3, BTG3, BTN2A2, BTN3A2, BUB1, BUB1B, BUB3, BUD23, BYSL,
C10orf90, C11orf24, C11orf68, C11orf98, C16orf95, C18orf54, C1orf174, C1QBP, C21orf58, C3orf70, C4orf46, C8orf58, CACHD1, CACNA1E, CACYBP, CALHM2, CALM2, CAMK1, CAPN15, CAPN5, CARHSP1, CARS2, CASP2, CAV1, CBARP,
CBR3, CBX2, CBX5, CBX6, CBX8, CCAR2, CCDC134, CCDC137, CCDC138, CCDC150, CCDC34, CCDC85B, CCDC85C, CCDC86, CCDC88C, CCN2, CCNA2, CCNB1, CCNB2, CCNC, CCND1, CCND3, CCNE2, CCNF, CCNT1,
CCP110, CCR1, CCSAP, CCT2, CCT3, CCT4, CCT5, CCT6A, CCT7, CCT8, CD276, CD320, CD58, CD82, CD83, CDAN1, CDC20, CDC25A, CDC25B, CDC27, CDC37, CDC42EP3, CDC45, CDC6, CDC7,
CDCA2, CDCA3, CDCA4, CDCA5, CDCA7, CDCA7L, CDCA8, CDH2, CDK1, CDK11B, CDK5RAP2, CDK6, CDKN2C, CDKN2D, CDKN3, CDPF1, CDR2, CDT1, CEACAM1, CEBPG, CEMIP2, CENPA, CENPE, CENPF, CENPH,
CENPI, CENPK, CENPL, CENPM, CENPN, CENPO, CENPQ, CENPS-CORT, CENPU, CENPW, CENPX, CEP128, CEP135, CEP170B, CEP20, CEP295, CEP55, CEP72, CEP78, CEP85, CFAP251, CFAP298, CGAS, CGN, CHAF1A,
CHAF1B, CHAMP1, CHD1L, CHEK1, CHEK2, CHERP, CHL1, CHN1, CHORDC1, CHRAC1, CHRNA5, CHST10, CHST2, CHST6, CHSY1, CHTF18, CHURC1-FNTB, CIMIP2C, CIP2A, CKAP2, CKAP2L, CKAP5, CKLF, CKS1B, CKS2,
CLBA1, CLCN2, CLCN5, CLIC1, CLPB, CLSPN, CLSTN1, CMSS1, CNN2, CNN3, CNOT6L, CNOT9, CNRIP1, CNST, COA1, COASY, COL12A1, COL19A1, COL25A1, COLGALT1, COLGALT2, COMMD4, COPS6, COTL1, CPOX,
CPSF6, CPSF7, CRADD, CREM, CRIM1, CRKL, CSE1L, CSGALNACT2, CSK, CSNK1E, CSPG4, CSRP1, CSTF2, CSTF3, CTBP2, CTDSP1, CTDSPL, CTDSPL2, CTNNB1, CTPS1, CTTN, CTU2, CXCL1, CXCL8, CYB561,
CYFIP2, CYREN, CYTH3, DAAM2, DAB2IP, DAG1, DAND5, DAXX, DBF4, DCAF1, DCAF15, DCAF16, DCBLD2, DCK, DCLRE1A, DCLRE1B, DCLRE1C, DCPS, DCTD, DCTPP1, DDAH1, DDB2, DDIAS, DDX10, DDX18,
DDX19A, DDX23, DDX39A, DDX3X, DDX54, DDX56, DEK, DENND11, DEPDC1, DEPDC1B, DEPDC7, DGCR8, DGKG, DHDDS, DHFR, DHODH, DHRS13, DHTKD1, DHX15, DHX30, DHX33, DHX34, DHX37, DHX9, DIAPH1,
DIAPH2, DIAPH3, DIS3L, DKC1, DKK1, DLGAP5, DLX1, DMTN, DNA2, DNAAF5, DNAJB1, DNAJC5, DNAJC9, DNMT1, DNMT3B, DOHH, DONSON, DOT1L, DPYSL2, DPYSL3, DRAP1, DROSHA, DSCC1, DSG2, DSN1,
DTL, DTNBP1, DTYMK, DUS3L, DUSP14, DUSP2, DUSP4, DUSP5, DUSP6, DUSP7, DUT, DVL1, DYNC2I2, DYRK3, DZIP1, E2F1, E2F2, E2F4, E2F5, E2F6, E2F7, E2F8, EBNA1BP2, EBPL, ECE1,
ECT2, EEF1B2, EEF1D, EEF1E1, EEIG2, EFNA5, EFR3B, EFTUD2, EGFR, EGLN1, EGR3, EHBP1L1, EHD3, EIF1AD, EIF2B2, EIF2B5, EIF2S2, EIF2S3, EIF3B, EIF3D, EIF3G, EIF3J, EIF4A1, EIF4A3, EIF4G1,
EIF4G3, EIF4H, EIF5AL1, EIF6, ELF4, ELOVL6, ELP2, EMB, EMC1, EME1, EMP2, ENC1, ENO1, ENTPD6, EOGT, EPHA2, EPHA4, EPOP, ERAL1, ERCC6L, ERGIC1, ERLIN1, ERO1A, ERRFI1, ESCO2,
ESPL1, ETS2, ETV1, ETV3, ETV4, ETV5, ETV6, EWSR1, EXO1, EXOC6, EXOSC10, EXOSC2, EXOSC4, EXOSC8, EXOSC9, EXT1, EXTL1, EZH2, F12, FAAP100, FABP7, FAF2, FAM111A, FAM111B, FAM241B,
FAM3C, FAM78B, FANCA, FANCB, FANCD2, FANCE, FANCG, FANCI, FANCM, FARSA, FARSB, FAXC, FBL, FBXO5, FCMR, FEN1, FGFRL1, FHDC1, FHOD1, FIGNL1, FIP1L1, FIRRM, FJX1, FKBP1A, FKBP4,
FLOT1, FLRT2, FMN2, FMNL3, FNDC3B, FOSL1, FOXM1, FOXRED2, FRMD4A, FRMD4B, FRMD5, FTSJ1, FTSJ3, FUBP1, FUS, FXYD5, FZD1, FZD6, FZD9, G2E3, G3BP1, GADD45GIP1, GALE, GALNT12, GALNT18,
GAPDH, GARS1, GART, GAS2L3, GAS7, GASK1B, GATAD1, GATAD2B, GCN1, GDF15, GEMIN4, GEMIN5, GFUS, GGCT, GINS1, GINS2, GINS3, GINS4, GJB1, GJD3, GLB1L2, GLRX, GLYCTK, GMNN, GMPPB,
GMPS, GNG12, GNG2, GNL2, GNL3, GNPNAT1, GOLGA7B, GPAT3, GPATCH4, GPD2, GPM6B, GPN3, GPR180, GPT2, GPX1, GRK2, GRK5, GRK6, GRWD1, GSPT1, GTF3A, GTF3C4, GTPBP1, GTPBP2, GTPBP3,
GTPBP4, GTSE1, H2AX, H2AZ1, H3-3B, HASPIN, HAT1, HAUS5, HAUS7, HAUS8, HCFC1, HDAC4, HDAC7, HDGF, HDHD5, HEATR1, HELLS, HEXB, HEXIM1, HGH1, HIF1A, HILPDA, HIP1R, HIRIP3, HIVEP3,
HJURP, HM13, HMG20B, HMGA1, HMGB1, HMGB2, HMGN1, HMGN2, HMGXB4, HMMR, HNRNPA0, HNRNPA1, HNRNPA2B1, HNRNPA3, HNRNPAB, HNRNPC, HNRNPD, HNRNPF, HNRNPL, HNRNPM, HNRNPR, HNRNPU, HNRNPUL1, HOXA4, HPCAL1,
HPRT1, HR, HRNR, HROB, HSP90AA1, HSP90AB1, HSPA1A, HSPA1B, HSPA4L, HSPA8, HSPD1, IARS1, ICAM1, ICMT, ID1, ID3, IER2, IER3, IER5, IFI16, IFNGR2, IFRD2, IGF2BP2, IGFBP3, IKBIP,
IL1RAP, ILF2, ILF3, IMP4, IMPDH1, IMPDH2, INAFM2, ING5, INO80E, INPP4B, INPP5F, INTS8, IPO4, IPO5, IPO7, IPO9, IQCE, IQCJ-SCHIP1, IQGAP3, IRAK1, IRF2BPL, ISG20, ISG20L2, ISM1, ITGA3,
ITGA4, ITGA6, ITGB3, ITGB3BP, ITPRIP, JADE1, JAG1, JPT1, JPT2, KANK1, KARS1, KAT2A, KAT2B, KAZN, KBTBD2, KCNC4, KCNH8, KCNN4, KCNQ5, KCTD10, KCTD12, KCTD15, KDM2B, KHDRBS3, KHK,
KHSRP, KIAA0753, KIF11, KIF14, KIF15, KIF18A, KIF18B, KIF20A, KIF20B, KIF22, KIF23, KIF26A, KIF2C, KIF4A, KIF6, KIFC1, KIRREL1, KITLG, KLF10, KLF9, KLHL2, KLHL29, KMT5A, KNL1, KNOP1,
KNSTRN, KNTC1, KPNA2, KPNB1, KRI1, KYNU, L3HYPDH, LACC1, LAMA1, LAMA4, LAMB1, LAMC1, LAS1L, LASP1, LBR, LCLAT1, LDHA, LDLRAD3, LEF1, LEPROT, LFNG, LHFPL6, LIN54, LMF2, LMNB1,
LMNB2, LOC102724023, LONRF2, LOXL3, LPCAT2, LPL, LPXN, LRATD2, LRIF1, LRIG1, LRIG3, LRP5, LRP8, LRRC20, LRRC45, LRRC8B, LRRC8C, LRRK1, LRRK2, LRWD1, LSG1, LSM5, LTBR, LTV1, LUM,
LY6E, LYAR, LYSMD2, MACROH2A1, MAD2L1, MAD2L2, MAFF, MAFG, MAFK, MAK16, MALT1, MAML2, MAML3, MAP1S, MAP2K3, MAP3K1, MAP3K5, MAPK12, MAPK1IP1L, MAPK4, MARCKSL1, MARS1, MASTL, MBNL3, MCAM,
MCL1, MCM10, MCM3, MCM4, MCM5, MCM6, MCM7, MCM8, MCMBP, MCRIP2, MCTP1, MCUB, MDC1, MED14, MED22, MELK, MERTK, METAP1, METTL1, METTL13, METTL17, METTL23, METTL26, MGAT5, MGAT5B,
MGLL, MGME1, MIER2, MILR1, MINPP1, MIS18A, MIS18BP1, MIURF, MKI67, MLLT1, MMP14, MMP16, MMP17, MMP8, MMS22L, MND1, MNS1, MOCOS, MOGS, MOXD1, MPG, MRC2, MRM2, MRPL1, MRPL17,
MRPL19, MRPL3, MRPS18C, MRPS2, MRPS23, MRPS26, MRTO4, MSH2, MSH6, MSTO1, MT2A, MTA1, MTA2, MTAP, MTBP, MTCL2, MTF2, MTFR2, MTHFD1, MTHFD1L, MTHFD2, MTMR1, MTSS2, MYBBP1A, MYBL1,
MYBL2, MYC, MYEOV, MYO10, MYOF, MZT1, NAA25, NAA50, NAB2, NABP2, NAE1, NAMPT, NAP1L1, NASP, NAT10, NAT9, NBPF10, NBPF8, NCAPD2, NCAPD3, NCAPG, NCAPG2, NCAPH, NCAPH2, NCKIPSD,
NCLN, NDC1, NDC80, NDE1, NDFIP2, NDST1, NDUFAF8, NEDD1, NEDD4, NEDD4L, NEDD9, NEIL3, NEK2, NEK4, NEK6, NEMP1, NES, NETO2, NFATC2, NFATC2IP, NFATC3, NFE2L2, NFE2L3, NFIB, NFKBIZ,
NHP2, NHSL1, NIBAN2, NIF3L1, NIFK, NIP7, NIPA1, NLE1, NLRP1, NME1, NME4, NOB1, NOC2L, NOC3L, NOL11, NOL6, NOLC1, NOM1, NOP14, NOP16, NOP2, NOP56, NOP58, NPC1, NPDC1,
NPM1, NPM3, NPR2, NPTX2, NQO1, NR2C2AP, NR4A2, NRM, NRP1, NRP2, NRXN3, NSD2, NSMCE4A, NSUN2, NSUN5, NT5DC1, NT5E, NTM, NUBP2, NUCKS1, NUDC, NUDCD1, NUF2, NUFIP2, NUP107,
NUP153, NUP155, NUP160, NUP188, NUP205, NUP210, NUP35, NUP37, NUP43, NUP50, NUP54, NUP58, NUP62, NUP85, NUP88, NUP98, NUSAP1, OAS3, OBI1, ODF2, OIP5, OLA1, OPHN1, ORC6, OSBPL10,
OSMR, OTUD4, P2RY1, P3H4, P4HA1, PA2G4, PABPC1, PAICS, PALLD, PALM2AKAP2, PALS2, PARP2, PARP4, PARPBP, PARVA, PARVB, PAWR, PAXX, PBK, PBX3, PCDHGC3, PCGF2, PCID2, PCLAF, PCM1,
PCNA, PDCD5, PDE10A, PDE7B, PDIA4, PDK3, PDK4, PDLIM2, PDP2, PDPK1, PDS5A, PDXK, PEG10, PELP1, PER2, PES1, PFAS, PFKFB3, PFKFB4, PFN1, PGAM5, PGK1, PHC2, PHF10, PHF19,
PHGDH, PHLDA1, PHLDA2, PHRF1, PI4K2A, PIEZO2, PIGW, PIH1D1, PIM3, PIMREG, PITPNC1, PKM, PKMYT1, PKN1, PKP4, PLAGL2, PLAT, PLAUR, PLCB1, PLCB4, PLEC, PLEKHA5, PLK1, PLK3, PLK4,
PLP2, PLPP4, PLS1, PLSCR1, PLXDC2, PLXNB2, PM20D2, PMAIP1, PMEPA1, PMP2, PNO1, PNPT1, POC1A, POFUT1, POGK, POGLUT3, POLA1, POLD1, POLD2, POLD3, POLE, POLE2, POLE3, POLK, POLR1A,
POLR1B, POLR1D, POLR1E, POLR1G, POLR2D, POLR2H, POLR3E, POLR3G, POLR3H, POLR3K, POM121, POM121C, POP7, POU3F2, PPA1, PPAN-P2RY11, PPFIA4, PPFIBP1, PPIH, PPIL1, PPM1F, PPM1G, PPP1CC, PPP1R15A, PPP1R16A,
PPP1R3B, PPP1R9B, PPP3CA, PPP4R1, PPP5C, PPRC1, PPT1, PPT2, PPY, PRC1, PRDX3, PRDX5, PRIM1, PRKAA2, PRKAR2B, PRKCD, PRKCZ, PRKD3, PRKDC, PRMT1, PRMT2IP, PRMT3, PRMT5, PRNP, PROSER2,
PROSER3, PRPF38A, PRPF38B, PRPF4, PRPF8, PRPS1L1, PRPS2, PRR11, PRR5, PRR7, PRRC2A, PRRG4, PRSS12, PRSS23, PRXL2B, PSIP1, PSMB2, PSMB5, PSMC1, PSMC3, PSMC3IP, PSMC5, PSMD11, PSMD5, PSMG3,
PSRC1, PTBP1, PTDSS1, PTGES3, PTGFRN, PTGS2, PTP4A2, PTPN12, PTPN13, PTPN14, PTPN3, PTPRE, PTPRF, PTRH2, PTTG1, PUM3, PUS7, PUSL1, PVR, PWP2, PXDC1, PXDN, PXK, PYCR2, PYCR3,
PYGB, PYGO2, QSER1, QSOX2, QTRT2, R3HDM1, RAB17, RAB33B, RAB34, RAB36, RAB8A, RABGGTB, RACGAP1, RACK1, RAD18, RAD21, RAD51, RAD51AP1, RAD51C, RAD51D, RAD54B, RAD54L, RAI14, RALB, RAN,
RANBP1, RANGAP1, RAP1GAP2, RAPH1, RARA, RASA2, RASA3, RASGRF1, RASSF1, RASSF3, RASSF7, RAVER1, RBBP8, RBL1, RBM10, RBM14-RBM4, RBM17, RBM22, RBM25, RCAN1, RCC1, RCC2, RCHY1, RCN1, RDH10,
RECQL4, REEP4, RERE, REV3L, REXO1, RFC2, RFC3, RFC4, RFC5, RFWD3, RHOJ, RHPN2, RILPL2, RIN1, RIOK1, RIOX2, RIPK4, RITA1, RLF, RLIG1, RMI1, RMI2, RNASE12, RNASE7, RNASEH2A,
RNASEH2B, RND3, RNF125, RNF138, RNF145, RNF157, RNF168, RNF182, RNF220, RNF26, RNMT, RNPS1, ROCK2, RPE, RPL10A, RPL12, RPL13A, RPL14, RPL15, RPL17-C18orf32, RPL19, RPL21, RPL22L1, RPL23, RPL23A,
RPL26, RPL27, RPL27A, RPL29, RPL30, RPL32, RPL34, RPL35, RPL39L, RPL4, RPL5, RPL7, RPL7A, RPL7L1, RPN1, RPP25, RPP30, RPS13, RPS15A, RPS16, RPS17, RPS18, RPS19BP1, RPS2, RPS23,
RPS24, RPS26, RPS27A, RPS3, RPS3A, RPS4Y1, RPS5, RPS8, RPSA, RPUSD1, RRAD, RRM1, RRM2, RRP12, RRP1B, RRP7A, RRP8, RRP9, RSL1D1, RSL24D1, RTL10, RUMY2, RUMY4, RUVBL1, RUVBL2,
RXRG, S100B, S1PR2, SAAL1, SAC3D1, SACK1D, SACK1G, SAFB, SAFB2, SAMD1, SAMD4A, SAPCD2, SART3, SASS6, SAXO6, SCML1, SCO1, SDC3, SEH1L, SEMA4C, SENP1, SENP3, SEPHS1, SEPTIN11, SERBP1,
SERP1, SERPINB2, SERPINB8, SF1, SF3A1, SF3A2, SF3A3, SF3B2, SF3B3, SF3B4, SFMBT2, SFPQ, SFT2D2, SFXN1, SFXN2, SGO1, SGO2, SGPL1, SH2B2, SH2B3, SH3BP1, SH3BP5, SH3TC1, SH3TC2, SHC1,
SHCBP1, SHISA2, SHISAL1, SHMT1, SHMT2, SHROOM2, SIGMAR1, SINHCAF, SIVA1, SKA1, SKA3, SKI, SKIC8, SLAIN1, SLAMF9, SLBP, SLC16A3, SLC16A6, SLC19A1, SLC1A3, SLC1A4, SLC1A5, SLC20A1, SLC20A2, SLC22A23,
SLC25A15, SLC25A19, SLC25A21, SLC25A38, SLC26A2, SLC2A1, SLC2A3, SLC35F2, SLC37A4, SLC38A1, SLC38A2, SLC39A1, SLC39A6, SLC43A3, SLC4A7, SLC5A4, SLC5A6, SLC67A1, SLC7A1, SLC7A11, SLC7A6, SLF1, SLF2, SLITRK5, SMARCD1,
SMC1A, SMC3, SMC4, SMCHD1, SMG5, SMG9, SMIM13, SMIM44, SMPD4, SMTN, SMYD2, SNRNP200, SNRNP40, SNRPA, SNRPA1, SNRPB, SNRPB2, SNRPF, SNRPG, SNTB1, SNU13, SNX10, SNX24, SNX5, SNX9,
SOCS3, SORL1, SOWAHC, SOX8, SPAG1, SPAG5, SPATA13, SPATA2, SPATS2, SPC24, SPC25, SPDL1, SPHK1, SPNS1, SPPL2A, SPRED1, SPRED2, SPRY2, SPRY4, SQSTM1, SRGAP2, SRGAP2B, SRGAP2C, SRMS, SRP68,
SRP72, SRPK1, SRRD, SRRT, SRSF1, SRSF2, SRSF3, SRSF7, SSB, SSBP1, SSBP4, SSH1, SSR1, SSRP1, SSU72, SSX2IP, ST3GAL2, ST3GAL5, ST8SIA1, STAMBPL1, STARD13, STC2, STEAP1B, STEAP3, STIL,
STK17A, STK32B, STK35, STMN3, SUPT16H, SURF2, SURF6, SUV39H1, SUV39H2, SVIL, SYDE1, SYNCRIP, SYNE1, SYNE3, SYNGR2, SYNJ2, SYNM, SYTL5, TACC3, TAF1C, TAF1D, TANC1, TANC2, TANK, TARBP1,
TATDN1, TBL3, TBX2, TCERG1, TCF19, TCF7L1, TCHP, TCOF1, TCP1, TDP1, TEAD1, TEAD4, TEDC1, TEDC2, TEKTIP1, TELO2, TENT4A, TENT5A, TEX10, TEX261, TEX30, TFAM, TFAP4, TFB2M, TFDP1,
TGFBI, TGFBR1, TGFBR3, TGFBRAP1, TGIF2, TGM2, THBS1, THBS2, THEM6, THG1L, THOC3, THOP1, TICRR, TIMCC, TIMELESS, TIMP1, TIMP3, TIPIN, TK1, TLCD3A, TLCD4, TLNRD1, TLR2, TM4SF1, TMEM106C,
TMEM109, TMEM121, TMEM131L, TMEM158, TMEM201, TMEM45A, TMEM97, TMPO, TMTC2, TMX1, TMX4, TNFRSF12A, TNFRSF19, TNFRSF1A, TNFRSF1B, TNFRSF21, TNNC1, TNRC18, TOMM20, TOMM40, TOMM5, TONSL, TOP2A, TOP3A, TOPBP1,
TOR1A, TOR4A, TPD52, TPI1, TPPP, TPST1, TPX2, TRA2B, TRABD, TRAF3, TRAF3IP2, TRAIP, TRAP1, TRIB2, TRIB3, TRIM11, TRIM27, TRIM28, TRIM33, TRIM62, TRIM65, TRIM8, TRIOBP, TRIP10, TRIP13,
TRMT112, TRMT6, TRMU, TROAP, TRPV2, TRPV4, TSEN54, TSPAN13, TSPAN14, TSR1, TTF2, TTI1, TTK, TTLL12, TTLL4, TTYH3, TUBA1B, TUBA1C, TUBB, TUBB4B, TUBB6, TUBG1, TUBGCP3, TUBGCP4, TUSC2,
TUSC3, TWIST1, TWNK, TXLNA, TXLNG, TXNDC17, TXNDC5, TYMS, TYR, U2AF1, UAP1, UBALD2, UBAP2L, UBASH3B, UBE2C, UBE2I, UBE2J2, UBE2S, UBE2T, UBN1, UBR7, UBTF, UCK2, UCN2, UHRF1,
UNKL, UQCC3, URB1, URB2, USP1, USP11, USP13, USP27X, USP32, USP36, USP37, USP48, USP53, USP54, USP6NL, USP7, UTP14A, UTP18, UTP20, UTP4, UXS1, UXT, VANGL1, VARS1, VDR,
VEGFA, VGF, VLDLR, VOPP1, VPS72, VRK1, WBP11, WDHD1, WDR3, WDR35, WDR36, WDR46, WDR5, WDR54, WDR62, WDR74, WDR75, WDR76, WDR77, WDR89, WDR90, WEE1, WIPF1, WLS, WRN,
WWC1, WWTR1, XPO1, XPO5, XPOT, XRCC1, XRCC2, XRCC3, XRCC5, XRCC6, XYLB, YAP1, YBX3, YEATS2, YRDC, YTHDF1, YWHAZ, ZC3H13, ZC3H18, ZC3H4, ZC3H8, ZC3HAV1L, ZCCHC17, ZCCHC24, ZDHHC11B,
ZDHHC14, ZDHHC18, ZGRF1, ZMYND19, ZNF146, ZNF207, ZNF275, ZNF331, ZNF367, ZNF395, ZNF473, ZNF485, ZNF503, ZNF530, ZNF532, ZNF544, ZNF598, ZNF697, ZNF706, ZNRF3, ZWILCH, ZWINT
